29d nifedipine
Rattus norvegicus, Enrichr library TG GATES 2020

Set type: genes differentially expressed in rat or human cells and tissues after a compound
Resource: https://toxico.nibiohn.go.jp/english/

Genes (96):
Scd, Hykk, Mfhas1, Pklr, Nfe2l2, Wnk1, Traf6, Cyb5b, Cyp3a9, Elovl6, Nqo1, Pm20d2, Spink1, Pctp, Slc13a5, Ca2, RT1-S3, Pptc7, Fxyd1, Tuba4a, Nupr1, Fasn, Gsta3, Rbm39, Abcc8,
Serpinb9, NAT8F6, Cbll1, Mcpt1, Zwint, Tmem9, Hycc2, Sri, Inmt, Rbm5, Gas6, Aldh1a7, Apoa4, Glyatl2, Ces1d, Trak2, Tmem184c, Tmem144, Rnf19a, Tkfc, Akr7a3, Adgrv1, Slc35d2, Ephx1, Sowahc,
Acp1, RGD1559600, Gadl1, Apex1, Kcnj8, Reep6, Mx1, Fabp5, Gstm3, Aldh1a1, Acyp2, Tmem150c, Slc1a2, Pdk1, Acaca, Mbp, Ppp1r26, Il33, Creg1, Slc25a25, Cxcl14, Acsm5, Klf2, Sult2b1, Cdc73,
Nat8, Ugt2b1, Bcl6b, Thrsp, Cyp8b1, Me3, Pabpn1, Cyp1a2, Cd14, Ptprs, Chek1, G0s2, H6pd, Mafb, LOC102546432, Elapor1, Fads2, Inhbe, Fam222a, Igfbp2, Mtmr7
